Organism: Homo sapiens
Source: Enrichr library RNAseq Automatic GEO Signatures Human
Set type: genes differentially expressed between conditions of a GEO RNA-seq study

Up-regulated or higher (250):
ATP9A GBP3 UGCG SLK TOMM20 TIMP3 STMN3 NKIRAS1 BANF1 TGFBI TMEM65 H3-3A SPPL2A TADA2B CTB-50L17.10 EFNB2 KCTD9 PRR11 MIEF1 SLC39A9 CTDSPL MED4 PTPMT1 HES1 PSMA4
TACSTD2 SPRED1 C1orf115 STMN1 SLC2A3 PARVA ARL1 INHBB CCDC68 HSP90AA1 SEC62 MAPKAP1 TRIQK RSL24D1 DPYSL3 TNFSF15 PSMG4 TBL1XR1 GRWD1 B4GALT1 STAG2 FAM217B CRK APCDD1L CYRIB
PLS3 PPL PPP1CC IDH3A CHFR CD99L2 AAGAB CDK19 ANTXR1 ERCC5 NSMF ZNHIT6 SCRN1 NRAS ERAP1 MTRF1L BEND3 LZTFL1 TNFSF10 ITPRID2 FN1 CNOT7 GAS2L1 SUSD1 CAPZA1
PPP3CB ADAMTS15 HS6ST1 TRIM44 SLC45A4 NOX5 CDKN1A DDX10 GALNT11 STS KLF2 ZSWIM4 CASK LIPG MXD4 AIDA VAMP7 FAM168B MCRS1 LGALS12 PDE4DIP MEX3D RNF144A PDCD6 RASA3
PTPN14 CEMIP CCDC71L STX12 TAPT1 CCNC DYNLT3 SLIT2 AK4 HMGA2 PTPN1 GBP1 IAH1 MET NEK7 NREP GPRIN1 GOPC H3P6 TMEM250 NRBF2 XXYLT1 MEST SRPRA KATNAL1
CALU DHX40 MED21 SLC31A1 UNC119B MOK UBE2G1 TRUB2 WDR1 PPFIBP1 RBFOX2 SERPINA3 AFAP1 KRTAP2-3 SLCO4A1 ZFAND3 C6orf120 RRP36 DNAJA1 WSB1 PPP3CA ANGPTL2 SLC6A14 CREBL2 COL8A1
RPTOR IL10RB ELOF1 LETMD1 DDX18 SCG2 BOD1 MCFD2 RHOB SMAP1 COL6A3 SPTLC2 ISOC1 CCND3 MAP2K4 CLDN1 GRB10 MCL1 GRK5 PDIA4 SPG21 FRG1 DERL1 TSEN15 RFK
JAG1 MGAT4A LARP4 ESYT2 SGK1 CENPH NDRG1 TTL CA12 G3BP2 DKK1 PIP4K2B NRP1 COL6A1 CDH11 EHBP1L1 CRISPLD2 CH507-396I9.7 SLC36A1 CALD1 LSM3 XRCC4 MSRB3 F2R FARP2
NGRN YTHDF3 RPRD1A CPM DUSP6 RTCB ZHX1 CMBL PPP2R1B EPB41L1 PODXL SEL1L REPS1 KAT5 TEX261 WWTR1 POFUT2 PGM1 RBPJ PPP3R1 MSANTD3-TMEFF1 EGLN3 CDK2AP1 EIF3B PIP4K2A
VLDLR WDR83 LRIG1 LHFPL2 EFEMP1 YBX1 GATC VCAM1 PYGO2 AKT3 LAMC2 RAB7A CEP170 SEMA3C SHISA2 ELOA MBTPS1 FAM32A STC1 BUB3 KCTD18 TAF9B AC013461.1 GBA1 UBLCP1

Down-regulated or lower (250):
SHARPIN DCTN1 POLR3GL CHRNB1 CYFIP1 AGRN NUDC MROH1 PNPO CLU PHKA1 NSMAF CAD TPP2 HAUS5 KRI1 RHOT2 ACADVL NIBAN1 MSH5 ITPR3 R3HDM2 DPAGT1 FKBP5 NR1H3
TRIM6 TAF4B RTTN TIMELESS BKGD FN3KRP SLC8B1 SGK3 GTPBP2 FLNC ECPAS NCAPG2 AC104534.3 AL161905.1 MOCOS IFIT1 ABCC10 CDCA7L ZNF598 VPS11 SCN5A PITRM1 MYC WIPI1 MCAM
SEPTIN11 NR1D1 ZHX2 SIDT2 PTGES2 AUP1 PLCH1 LRP1 FANCA ARCN1 MTIF2 CPA4 THNSL1 ATF3 MTA1 ME3 CHST4 METAP1D MIOS ESYT1 MIDN FAM234A GNPDA1 ACSL1 FLII
HSPA5 FADS3 OPLAH NGLY1 EIF2B5 ARHGEF10 CPSF1 CCS NOL6 POLRMT IGDCC4 CDC45 ALAD HERC5 ODR4 IL18 MTHFD1 MYO19 CNTNAP1 PEX1 HSPA4L SCML2 URB1 ACOT9 MPC1
PFAS CHD3 RCC1 AKAP1 LRRC61 MOV10 TMEM71 RSL1D1 RIC8A EMD PHACTR4 DUSP5 FTSJ1 SLC22A15 MAGT1 LMLN GMPPA DHCR7 PREB SPAG5 INTS1 SLC27A4 ERCC2 INTU TOP6BL
USP36 PRKAB2 TMEM97 TSC2 LRSAM1 KIF1C LARP1B ELF2 FRAS1 LAMB2 GNL1 UNC13D CEP68 TUBE1 OSBPL1A ZNF600 TSPYL2 RHEBL1 TRIM5 FOSL1 AXL SEC16A TACC1 XRCC1 ACAD9
PIK3CD HKDC1 CDK11B GMPR FANCG TACC3 MXRA8 IFT56 SIGMAR1 PCYT2 DVL1 PER1 SNRNP200 PIP4K2C SPATA20 SLC4A2 LRCH4 EP400 TAFAZZIN FAM120A ELF4 MYOF MAPK13 STK25 VPS52
NFXL1 PARP3 FDFT1 HDAC6 TUBG1 TRABD2A PEG10 FASN CNTRL RAB3B VARS1 PITPNM1 KAT2A YJU2B FARSA AMPD2 HDAC9 SGSM2 RUSC2 SEMA3B C11orf24 SYTL1 USP11 GCN1 CPNE1
NONO SLC44A2 ENTPD4 HDAC1 QARS MYO1C TAF1 LRRC20 ASAP3 SREBF2 PHKA2 SLC4A11 STX3 PPP1R37 PLXNB2 TXNDC16 OSBPL6 DVL2 CC2D1B NRDE2 MAP4K2 IPO4 SIRT5 DNMT1 LPCAT3
EPB41L5 UNC13B MUS81 SLC19A2 IGF2BP2 RNF149 CDC37 HSPB8 NUP85 NOP14 STAMBPL1 PNPLA6 ITGB2 GOLGA2P7 RASGRP3 COPG1 EHMT2 COQ8A PRDX4 OCLN BPHL PI4KA PPP6R1 RIPOR1 PYGL

Set: Control Nrde2-Depleted Breast Cancer GSE119827 1
Study: GSE119827
